# N-Nitrosodiethylamine-1.67 mg/kg in Saline-Rat-Bone marrow-1d

Organism: Rattus norvegicus
Source: Enrichr library DrugMatrix
Set type: genes differentially expressed in rat or human cells and tissues after a compound
Resource: https://ntp.niehs.nih.gov/drugmatrix/

Up-regulated or higher (295):
Abcb10, Acly, Acta2, Adora3, Ahcy, Akap17a, Akap8, Alad, Als2cl, Anapc5, Ankrd13c, Anxa1, Ap2m1, Arhgdib, Arhgef3, Arl6ip5, Arpc1b, Arrb2, Atp5f1a, Atp5mf, Atp5po, Atp6ap2, Bach1, Baz1a, Bcap31,
Bex3, Bpgm, Brd3, Brd7, C17h6orf62-ps1, C1qa, C1qb, C1qbp, C1qc, C3, Calm2, Canx, Cbln2, Ccnl1, Cd36, Cdkn2c, Ceacam1, Cenpt, Cept1, Cfl1, Chchd3, Chmp5, Cited4, Cltc, Cnn2,
Cnppd1, Cox5a, Cox7b, Cr1l, Cs, Ctbp1, Cxcl12, Cyb561a3, Dek, Derl1, Dhrs1, Dhrs11, Dlgap5, Dot1l, Dstn, Dut, Dynll1, Eef1g, Eif2s2, Eif3a, Eif3h, Eif5b-ps1, Emc10, Eri1, Ewsr1,
F5, Faap24, Fam111a, Fam120a, Fbxo7, Fbxw5, Fcna, Fcnb, Fermt3, Fgl2, Fhl1, Flna, Fnbp4, Fth1, Galnt2, Ggh, Git2, Glod5, Glul, Gmfg, Gp5, Gpbp1, Gripap1, Grn, Gtpbp2,
H2az2, Hectd1, Hk1, Hmbs, Hmgb1, Hmgb2, Hnrnpf, Hnrnpk, Hnrnpm, Hp, Hp1bp3, Hrg, Hspa8, Hypk, Ibsp, Id2, Ifit1, Ifngr1, Ilk, Impact, Inhbe, Irak1, Irf7, Itgb1, Itm2c,
Ivns1abp, Jchain, Kcnn4, Kdelr2, Pnp, Kmt2c, Kmt5a, Krcc1, Lamp1, Lbr, Lcn2, Ldha, Lgals3, Lgalsl, LOC120101643, Lrg1, Lypla2, Lyz2, Macroh2a1, Mcm5, Mgst1, Minpp1, Mki67, Mmp14, Mpst,
Mrpl18, Msl1, Myh9, Myo9b, Nap1l1, Ncapd2, Ndel1, Ndufs6, Nedd4, Net1, Nfe2, Nin, Nlgn2, Nme2, Nptxr, Npy, Nudt4, Numa1, Ogt, Os9, Papola, Pdlim1, Perp, Pgam1, Pias1,
Pklr, Plbd1, Plcl2, Pon2, Popdc2, Ppif, Ppp1cb, Ppp1cc, Ppp1r18, Ppp3ca, Prdx2, Psma5, Psmd2, Psmd5, Psme4, Ptpn11, Ptprc, Ptprj, Pts, Qki, Rab27a, Rab8b, Rack1, Ran, Rb1,
Rbbp7, Rbm3, Rbm39, Rbm8a, RBMXRT, Rfc1, RGD1561181, RGD1564906, Rheb, Rmi1, Rnaset2, Rnf130, Rnf139, Rpia, Rpl29, Rpl32, Rpl35a, Rpl6, Rps17, Rps19, Rps3a, Rps5, Rps6, Rps7-ps20, Rps8,
Rrm1, Rsad2, Runx1, S100a9, Samm50, Sarnp, Sdcbp, Selenbp1, Selenof, Septin2, Septin5, Sfpq, Skap2, Slain2, Slc16a1, Slc25a3, Slc25a52, Slc44a1, Smad5, Smco4, Smox, Snrpel1, Sod1, Son, Sp4,
Sparcl1, Spcs3, Spop, Sptbn1, Srgn, Srsf5, Ss18, Stk10, Strip1, Stt3b, Supt16h, Swi5, Syvn1, Tap1, Tfrc, Tgoln2, Tk1, Tln1, Tmcc2, Tmed2, Tmed7, Tmed9, Tob2, Tpt1, Trak2,
Tspan8, Ttyh3, Uqcrc2, Uqcrh, Urod, Uso1, Usp14, Usp32, Usp33, Usp7, Vdac2, Vim, Vwf, Wapl, Wdr1, Yars1, Ypel4, Ywhag, Zc3h15-ps3, Zfp638

Down-regulated or lower (305):
Acp5 Adgre5 Adss2 Akr1a1 Akr1b1 Alas2 Alox15 Anapc15 Anp32a ARD1 Arl5c Asic3 Atad1 Atg16l1 Atp1b3 Atp5f1c Atp5f1d Atp5mc3 Atp6v1c1 Axin1 Babam1 Bacc1 Baz1b Bcas2 Bloc1s2
Bsg Bst1 Btf3 Btg2 C1h11orf98 Ca2 Calm3 Carhsp1 Cbx5 Ccdc47 Ccdc59 Ccl6 Cd37 Cd48 Cd53 Cd74 Cdipt Cdk1 Cib1 Cisd1 Cln6 Clp1 Cma1 Cmpk1 Cmtr1
Cndp1 Cnot8 Cnpy3 Col10a1 Col1a1 Commd8 Copb2 Cops4 Cops9 Cox14 Cox7a2l Cpeb4 Creg1 Cstb Ctdsp1 Cxxc5 Cyb5a Cycs Dalrd3 Ddx1 Ddx39a Dennd4b Dennd5a Diaph1 Dnajc9
Dnmt1 Dnpep Dpp7 Dus1l Ebf1 Eef1e1 Eif2s1 Eif5 Espl1 Etf1 Exosc2 Exosc7 Ezh1 Ezr Farsb Fbxw11 Fen1 Fhip2a Fundc1 Furin Gadd45a Gda Gdi2 Gnb1 Gpnmb
Grk2 Guk1 Gypc Haus4 Hbs1l Hcfc1r1 Hemgn Hipk1 Hmgn1 Hmgn3 Hopx Hprt1 Hspe1 Id3 Idh3g Il16 Ing4 Inpp5f Isyna1 Kat2b Kel Khk Kif15 Kifc1 Klf4
Lamtor2 Larp4b Ldhal1 Lig1 Limd2 LOC120102456 LOC685548 Lsp1 Lyar Maf1 Map4k3 Marchf6 Mbd3 Med25 Mgat1 Mgat3 Mif Morc3 Mrfap1 Mrpl32 Mrpl9 Mrps12 Mrps24 Mrps35 Mrps9
Msrb1 Mta2 Mvd Mvk Mxd3 Mybl2 Ncln Ndufa10l1 Ndufa5 Ndufb11 Ndufb8 Ngdn Nid2 Nnt Nop53 Npm1 Nsmaf Nucks1 Nudt21 Nxt1 Otud4 Pabir1 Pan3 Pecr Pfdn5
Pgap6 Phospho1 Pik3cd Pilrb2l2 Pkib Plac8 Plekhg5 Pmvk Polr2c Polr2i Ppa1 Ppie Ppp2ca Prf1 Prg2 Prmt2ip Prph Prpsap2 Prr14 Psma1 Psma4 Psmb10 Psmb3 Psmd13 Psmd4
Psme2 Ptp4a3 Ptpa Ptpn18 Ptpn6 Puf60 Rab29 Rab4b Rab6a Racgap1 Rassf5 Rbbp6 Rbm22 Rere RGD1563521 Rnf10 Rnf5 Rnps1 Rpl10a Rpl23 Rpl39 Rpp30 Rps11 Rps15 Rps20
RT1-Da S100a4 Scmh1 Sdf4 Sdhb Sec11a Selenow Sephs1 Septin1 Serbp1 Sert1 Sf3b2 Sft2d1 Sh3bgrl3 Shmt2 Sike1 Sirt7 Sit1 Smim14 Snrpb Snw1 Snx3 Snx5 Sod2 Sparc
Spc24 Spp1 Srsf11 Ssr2 Stk38 Stmn1 Sub1 Sumo3 Syk Taf4 Tagln2 Taldo1 Tarbp2 Tbca Timm23 Tjap1 Tm9sf1 Tmem128 Tmem147 Tmpo Top1 Tpcn1 Tpm4 Tprg1l Trappc1
Trim27 Trir Trpc4ap Tsc22d4 Tsen34 Ttc1 Tuba1b Tubb4b Txn1 Txnip Tyrobp Uba2 Ube2b Ube2v2 Ubqln4 Ubr7 Ubxn6 Ucp2 Vps51 Vps72 Wbp2 Wdr12 Wdr18 Ybx3 Ypel3
Yrdc Zfand6 Zfp410 Zmat2 Zup1
